Gene list: AD-50-WA90_10uM
Species: Homo sapiens
Database: Harmonizome dataset NIBR DRUG-seq U2OS MoA Box Gene Expression Profiles
Description: Dose=10uM, Sulfanilamide, MEK1 Inhibitors targeting CA1, CA3, CA4, CA5A, CA8, CA11, CA5B, CA10 (Novartis, 5333)
Link: https://pubchem.ncbi.nlm.nih.gov/compound/5333
Set type: drug perturbation
Association: gene-drug perturbation associations by differential expression of gene following drug perturbation
Measurement: gene expression by RNA-seq

Increased expression (3):
PPDPF, EGR2, PYY

Decreased expression (34):
ZMAT5, TMEM167B, C14orf119, RSAD1, MYCBP, TBL3, SNRPB2, TMSB10, ZNF544, ATP6AP1, TBC1D22A, SPANXB1, MLLT1, BRIX1, PLEKHB2, COX6B1, EXOSC2, JPT1, TNFRSF12A, SPC24, PDCD11, HDHD5, R3HCC1, BOLA2B, TAGLN2,
TNFAIP1, BRI3BP, PYGO2, CMC2, NDC80, G3BP1, ESRRA, GUK1, PLK3
